# ULK-101_SW1417

Organism: Homo sapiens
Source: Harmonizome dataset Tahoe Therapeutics Tahoe 100M Perturbation Atlas
Set type: drug perturbation
Association: gene-drug perturbation associations by differential expression of gene following drug perturbation
Measurement: gene expression by RNA-seq

ULK-101 perturbation in SW1417 cell line (Tahoe Therapeutics)

Increased expression (100):
- PABPC1 (poly(A) binding protein cytoplasmic 1)
- GAPDH (glyceraldehyde-3-phosphate dehydrogenase)
- NFAT5 (nuclear factor of activated T cells 5)
- NCEH1 (neutral cholesterol ester hydrolase 1)
- HSP90AA1 (heat shock protein 90 alpha family class A member 1)
- FTH1 (ferritin heavy chain 1)
- SMURF2 (SMAD specific E3 ubiquitin protein ligase 2)
- MYO1E (myosin IE)
- NEBL (nebulette)
- DCBLD2 (discoidin, CUB and LCCL domain containing 2)
- BCL2L1 (BCL2 like 1)
- ARIH1 (ariadne RBR E3 ubiquitin protein ligase 1)
- SLC12A2 (solute carrier family 12 member 2)
- PMEPA1 (prostate transmembrane protein, androgen induced 1)
- HSP90AB1 (heat shock protein 90 alpha family class B member 1)
- HSP90B1 (heat shock protein 90 beta family member 1)
- MAML2 (mastermind like transcriptional coactivator 2)
- FNDC3B (fibronectin type III domain containing 3B)
- RPL12 (ribosomal protein L12)
- RPLP0 (ribosomal protein lateral stalk subunit P0)
- ADAM19 (ADAM metallopeptidase domain 19)
- PCBP2 (poly(rC) binding protein 2)
- AKAP9 (A-kinase anchoring protein 9)
- NRP1 (neuropilin 1)
- RPS6 (ribosomal protein S6)
- PPDPF (pancreatic progenitor cell differentiation and proliferation factor)
- RPL18 (ribosomal protein L18)
- SYNE2 (spectrin repeat containing nuclear envelope protein 2)
- AGAP1 (ArfGAP with GTPase domain, ankyrin repeat and PH domain 1)
- RPLP1 (ribosomal protein lateral stalk subunit P1)
- EZR (ezrin)
- VMP1 (vacuole membrane protein 1)
- EGFR (epidermal growth factor receptor)
- SERPINE2 (serpin family E member 2)
- SLC38A1 (solute carrier family 38 member 1)
- B2M (beta-2-microglobulin)
- RAPGEF2 (Rap guanine nucleotide exchange factor 2)
- ABTB2 (ankyrin repeat and BTB domain containing 2)
- HNRNPA1 (heterogeneous nuclear ribonucleoprotein A1)
- PPP1R15A (protein phosphatase 1 regulatory subunit 15A)
- MAN1A1 (mannosidase alpha class 1A member 1)
- TJP1 (tight junction protein 1)
- RPS4X (ribosomal protein S4 X-linked)
- SPDYA (speedy/RINGO cell cycle regulator family member A)
- RALY (RALY heterogeneous nuclear ribonucleoprotein)
- RPL23 (ribosomal protein L23)
- CEMIP (cell migration inducing hyaluronidase 1)
- KCNH8 (potassium voltage-gated channel subfamily H member 8)
- EEF1G (eukaryotic translation elongation factor 1 gamma)
- APLP2 (amyloid beta precursor like protein 2)
- SNX9 (sorting nexin 9)
- HSPD1 (heat shock protein family D (Hsp60) member 1)
- COG5 (component of oligomeric golgi complex 5)
- ZNF292 (zinc finger protein 292)
- XRCC5 (X-ray repair cross complementing 5)
- GFPT1 (glutamine--fructose-6-phosphate transaminase 1)
- PTPRK (protein tyrosine phosphatase receptor type K)
- PDXDC1 (pyridoxal dependent decarboxylase domain containing 1)
- LOC112694756 (uncharaterized LOC112694756)
- LOC102724023 (glutamine amidotransferase class 1 domain containing 3B)
- HM13 (histocompatibility minor 13)
- SEMA3B (semaphorin 3B)
- RCOR1 (REST corepressor 1)
- UBE2H (ubiquitin conjugating enzyme E2 H)
- IMMP2L (inner mitochondrial membrane peptidase subunit 2)
- CSNK1A1 (casein kinase 1 alpha 1)
- OSBPL10 (oxysterol binding protein like 10)
- DOCK4 (dedicator of cytokinesis 4)
- TAX1BP1 (Tax1 binding protein 1)
- TOP1 (DNA topoisomerase I)
- SMAD3 (SMAD family member 3)
- RPS8 (ribosomal protein S8)
- CTNNA1 (catenin alpha 1)
- JUN (Jun proto-oncogene, AP-1 transcription factor subunit)
- TES (testin LIM domain protein)
- PGK1 (phosphoglycerate kinase 1)
- DNAJB6 (DnaJ heat shock protein family (Hsp40) member B6)
- JMJD1C (jumonji domain containing 1C)
- PITPNC1 (phosphatidylinositol transfer protein cytoplasmic 1)
- SIK3 (SIK family kinase 3)
- IGF2BP2 (insulin like growth factor 2 mRNA binding protein 2)
- KMT5B (lysine methyltransferase 5B)
- LRRFIP1 (LRR binding FLII interacting protein 1)
- EXOC4 (exocyst complex component 4)
- TBC1D8 (TBC1 domain family member 8)
- ERBIN (erbb2 interacting protein)
- ZBTB20 (zinc finger and BTB domain containing 20)
- PKM (pyruvate kinase M1/2)
- CEMIP2 (cell migration inducing hyaluronidase 2)
- NPM1 (nucleophosmin 1)
- DIAPH1 (diaphanous related formin 1)
- PERP (p53 apoptosis effector related to PMP22)
- HSPA9 (heat shock protein family A (Hsp70) member 9)
- RPL27A (ribosomal protein L27a)
- EGR1 (early growth response 1)
- SVIL (supervillin)
- ATP1A4 (ATPase Na+/K+ transporting subunit alpha 4)
- TTC3 (tetratricopeptide repeat domain 3)
- EHBP1 (EH domain binding protein 1)
- SETX (senataxin)

Decreased expression (100):
- H1-0 (H1.0 linker histone)
- RBM39 (RNA binding motif protein 39)
- HNRNPA2B1 (heterogeneous nuclear ribonucleoprotein A2/B1)
- ELF3 (E74 like ETS transcription factor 3)
- HSPA8 (heat shock protein family A (Hsp70) member 8)
- OGA (O-GlcNAcase)
- GARS1 (glycyl-tRNA synthetase 1)
- PLAUR (plasminogen activator, urokinase receptor)
- RYBP (RING1 and YY1 binding protein)
- SLC20A1 (solute carrier family 20 member 1)
- LUC7L3 (LUC7 like 3 pre-mRNA splicing factor)
- MARCHF6 (membrane associated ring-CH-type finger 6)
- MAP3K2 (mitogen-activated protein kinase kinase kinase 2)
- KDM3A (lysine demethylase 3A)
- HNRNPH1 (heterogeneous nuclear ribonucleoprotein H1)
- PTMA (prothymosin alpha)
- NKTR (natural killer cell triggering receptor)
- TRA2B (transformer 2 beta homolog)
- NCKAP1 (NCK associated protein 1)
- MAP4 (microtubule associated protein 4)
- UBQLN1 (ubiquilin 1)
- GNAS (GNAS complex locus)
- ZNF706 (zinc finger protein 706)
- CD46 (CD46 molecule)
- NAMPT (nicotinamide phosphoribosyltransferase)
- DDX5 (DEAD-box helicase 5)
- CCNL1 (cyclin L1)
- MKI67 (marker of proliferation Ki-67)
- RNF149 (ring finger protein 149)
- CCND1 (cyclin D1)
- RPL6 (ribosomal protein L6)
- MIS18BP1 (MIS18 binding protein 1)
- KAT6A (lysine acetyltransferase 6A)
- CNOT4 (CCR4-NOT transcription complex subunit 4)
- TMEM47 (transmembrane protein 47)
- IFIH1 (interferon induced with helicase C domain 1)
- EPCAM (epithelial cell adhesion molecule)
- RPS2 (ribosomal protein S2)
- ACSL3 (acyl-CoA synthetase long chain family member 3)
- PLEC (plectin)
- PRELID2 (PRELI domain containing 2)
- PPP1CB (protein phosphatase 1 catalytic subunit beta)
- ZMYM2 (zinc finger MYM-type containing 2)
- DDX3X (DEAD-box helicase 3 X-linked)
- TCERG1 (transcription elongation regulator 1)
- XPO1 (exportin 1)
- RPS21 (ribosomal protein S21)
- CTNNB1 (catenin beta 1)
- MEMO1 (mediator of cell motility 1)
- SREK1 (splicing regulatory glutamic acid and lysine rich protein 1)
- PRRC2C (proline rich coiled-coil 2C)
- IER3 (immediate early response 3)
- MEF2A (myocyte enhancer factor 2A)
- ITGB1 (integrin subunit beta 1)
- RPRD1B (regulation of nuclear pre-mRNA domain containing 1B)
- ANKRD28 (ankyrin repeat domain 28)
- TAF1D (TATA-box binding protein associated factor, RNA polymerase I subunit D)
- HP1BP3 (heterochromatin protein 1 binding protein 3)
- DENND1A (DENN domain containing 1A)
- FMR1 (fragile X messenger ribonucleoprotein 1)
- USP24 (ubiquitin specific peptidase 24)
- TXNL1 (thioredoxin like 1)
- DLG1 (discs large MAGUK scaffold protein 1)
- H1-4 (H1.4 linker histone, cluster member)
- RBM25 (RNA binding motif protein 25)
- SWAP70 (switching B cell complex subunit SWAP70)
- HYCC1 (hyccin PI4KA lipid kinase complex subunit 1)
- OSBPL3 (oxysterol binding protein like 3)
- PPME1 (protein phosphatase methylesterase 1)
- CAPRIN1 (cell cycle associated protein 1)
- TPT1 (tumor protein, translationally-controlled 1)
- ACTN4 (actinin alpha 4)
- TMEM39A (transmembrane protein 39A)
- TFRC (transferrin receptor)
- SETD5 (SET domain containing 5)
- FLNA (filamin A)
- DUSP5 (dual specificity phosphatase 5)
- UGCG (UDP-glucose ceramide glucosyltransferase)
- EIF4H (eukaryotic translation initiation factor 4H)
- NCOR1 (nuclear receptor corepressor 1)
- RHEB (Ras homolog, mTORC1 binding)
- ZC3H13 (zinc finger CCCH-type containing 13)
- CKAP5 (cytoskeleton associated protein 5)
- ADAR (adenosine deaminase RNA specific)
- RPL38 (ribosomal protein L38)
- MSMO1 (methylsterol monooxygenase 1)
- HACD2 (3-hydroxyacyl-CoA dehydratase 2)
- RTN4 (reticulon 4)
- STIP1 (stress induced phosphoprotein 1)
- ETS2 (ETS proto-oncogene 2, transcription factor)
- RNF145 (ring finger protein 145)
- RBM33 (RNA binding motif protein 33)
- SLC25A3 (solute carrier family 25 member 3)
- NUCKS1 (nuclear casein kinase and cyclin dependent kinase substrate 1)
- ANLN (anillin, actin binding protein)
- EIF4G2 (eukaryotic translation initiation factor 4 gamma 2)
- APBB2 (amyloid beta precursor protein binding family B member 2)
- GPCPD1 (glycerophosphocholine phosphodiesterase 1)
- GADD45A (growth arrest and DNA damage inducible alpha)
- TOP2B (DNA topoisomerase II beta)
